Gene set: EDNRB knockdown 96h A375
Species: Homo sapiens
Database: Enrichr library L1000 Kinase and GPCR Perturbations
Set type: genes differentially expressed after knockdown, knockout, mutation or overexpression of the named gene
Resource: https://clue.io/

Up-regulated or higher (300):
ABL1, ACTG1, ADAMTS12, ADAMTSL4, ADRA1B, AKIRIN2-AS1, ANGEL1, ANXA10, APC2, APEX1, ARFGAP1, ASCL3, ASTN2, ATP2B3, ATP6V0A2, BAG5, BAP1, BHLHE40, BIN3-IT1, BSDC1, BTBD7, C5AR2, CACNA1B, CACNA1E, CCDC177,
CCDC9, CCDC93, CCL25, CCR9, CD22, CD300C, CDADC1, CDH20, CDH22, CDK13, CDK8, CFAP69, CLBA1, CLCN5, CLEC16A, CLTB, CNOT4, COL19A1, CREB3L1, CSNK1E, CTAGE1, CTBP2, CYLC2, CYP4F2, DAPP1,
DCAF4, DDX23, DDX42, DDX49, DELEC1, DGKQ, DKFZP434A062, DLGAP2, DOC2A, DOP1A, DRD5, DYRK4, ECHDC1, EEA1, EEF2, EFL1, EIF3B, ENTPD7, EPHB3, ERCC5, ERICH1, FAM106A, FAM110D, FAM13C, FAM204A,
FAM215A, FOXD3, FOXL1, FRAT1, FSHR, FUT5, FZR1, GARNL3, GCC1, GCKR, GCM1, GEMIN7, GHRH, GIPR, GIT1, GJB3, GMPPA, GOLGA8H, GON4L, GOSR2, GPR68, GPX5, GREB1, GRIN2C, GRK4,
GTF2H2B, GTPBP10, H2AC15, H2AP, H2BC11, H4C7, HARS1, HARS2, HEBP1, HES2, HNRNPM, HNRNPR, HOXA10, HOXB8, HRH4, HUWE1, IDH2, IL18BP, IL19, IL1B, IL23A, IL9R, ITIH4, ITPK1, KAZALD1,
KCNE5, KCNG2, KCNJ13, KCNK7, KDSR, KIAA0586, KIAA1549L, KIDINS220, KIF17, KIZ, KLHL29, KLK14, KMT2D, KNTC1, KRTAP5-8, LAMA3, LBX1, LCOR, LGI1, LOC100506571, LOC399904, LOC646934, LOC647070, LOC729164, LOC92249,
LPO, LY6G6E, MAPK4, MARK4, MAST2, MBL1P, MC5R, MCFD2, MED6, MEF2A, MEX3C, MKRN2, MLXIP, MPPED1, MRPL24, MSH4, MTRF1, MTTP, MYC, MYH15, MYLK3, NALF2, NCLN, NEUROG1, NFKBIB,
NOP16, NOP2, NPPC, NRG2, NTRK3, OPRL1, OR10H2, OR11A1, OR7A10, OR7C1, OR7E24, OTUB2, OVOL1, PAK4, PAX5, PCDHA3, PCDHGB6, PCDHGC3, PCGF3, PCYT2, PDCD11, PDE12, PHLDB1, PKD2L2, PLEK2,
PMFBP1, PODNL1, POLL, POLRMT, PPIAL4A, PPP4R4, PRAMEF12, PRKCG, PRKN, PRPF6, PRSS22, PSAP, PSME3, PTAFR, PTGDS, PTRH2, PUS1, QSOX1, RABEPK, RAD21L1, RAI14, RANBP17, RBMS2, RFPL3S, RGS12,
RNASEH1, RNF14, RNF17, RNF40, RNMT, RO60, ROBO1, RPA4, RPL19, RPL3, RPL35, RPP38, RRP12, RSAD1, RXFP3, SAMD4A, SCARB1, SCN11A, SEC63, SEMA3A, SH3PXD2A, SHH, SIX5, SLC16A8, SLC27A2,
SLC2A4, SLC49A3, SLC7A4, SLC9A1, SMG1, SMR3A, SMR3B, SNAPC4, SOD2, SPR, SRRD, SSTR4, ST3GAL1, STAG3L1, STOML1, SYT12, TCF20, TCP1, TGS1, TM9SF4, TMEM143, TMEM40, TMOD2, TNPO2, TONSL,
TRMT9B, TSBP1, TSR1, TSSK2, TTLL5, TXNRD3, UCP3, ULK4, URB1, USP29, UTP11, VPS53, WDCP, WRNIP1, XCR1, XKR8, XYLB, YIPF2, ZBTB40, ZBTB7C, ZGPAT, ZNF500, ZNF589, ZNHIT2, ZSWIM1

Down-regulated or lower (300):
AAMDC, ABLIM1, ACADS, ACBD4, ACSL3, ACSM1, ACTL6A, ACTL6B, ACTR10, ADAM29, ADAM5, ADGRF1, AGBL5, AGER, AKAP5, AKR7A2, AMELY, ANKRA2, ANXA2, ANXA3, APBB3, ARAP2, ARHGEF11, ARHGEF4, ARPP19,
ASB4, ATAD2B, ATF7, ATN1, ATP5PB, ATP6V0A1, ATP6V0D1, ATXN8OS, BCAS3, BDNF, C1QBP, C8B, CADM3, CAMKMT, CAMTA2, CASP8AP2, CAVIN2, CCDC25, CCDC90B, CCNB1, CD3E, CD6, CDC27, CDC5L, CDK16,
CDK2, CDK20, CDK3, CEPT1, CERS4, CFL1, CHPF, CHRNA10, CLEC2B, CNGB3, CNP, COASY, COG4, COX16, COX5B, CPNE6, CPS1-IT1, CRBN, CRLF2, CT55, CTPS2, CUL5, CYP2U1, CYP7B1, DCUN1D1,
DHRS12, DHX15, DNM1, DOK5, DPY19L4, DRG1, DST, DYNC1LI1, E2F8, EFCC1, EFEMP2, EPB41L2, ERMAP, FAM168A, FAM66D, FCER1A, FKBP2, FLOT1, FOXH1, FOXN3-AS2, GABRA3, GATC, GGCX, GINS4, GNAS,
GNB5, GP1BB, GP2, GUCY1B1, H2BC13, HERC3, HIPK3, HNF1B, HSPA12A, HTR6, ICOSLG, IFT38, IGHD, IL21R, INE1, IQCB1, IRAG2, ITSN2, KAT8, KBTBD4, KCNJ10, KCNMA1, KDM4C, KHNYN, KIF22,
KIF3C, KIFC3, KMT5A, KRT16, KRT76, KRT83, KSR1, LGALS1, LGALS13, LILRA5, LINC01565, LINC03124, LOC100131532, LOC100506162, LOC282997, LRRN2, LSM1, LTF, LYRM9, MAN1A2, MANBA, MAP1LC3C, MAP3K9, MATK, MIR600HG,
MMP25, MOB4, MPP3, MPV17, MSR1, MTMR4, MYL10, N4BP2L1, NBR1, NDUFA9, NEURL1, NEUROD4, NEUROD6, NFATC3, NFATC4, NIT1, NLGN1, NRXN3, OIP5, OR10H1, OR12D2, OR1A1, OR2F1, ORMDL2, OTOF,
OTUD3, OXT, P2RX3, P4HA2, PAIP2B, PAPOLG, PBX1, PCIF1, PCYT1B, PDLIM3, PDPR, PEX1, PEX19, PFKFB1, PHC1, PIGN, PIN1, PKN2, PLN, POLR2L, PPP1R12A, PPP1R2, PRAMEF10, PRKACA, PRKG2,
PRR3, PTCD2, PTN, PTPRA, PTPRN, RAB3IL1, RAB40C, RAB6A, RABGGTB, RABL3, RASSF9, RBP3, REC8, RFX3, RHO, RNASE1, RNF208, RPL36AL, RPL39, RPP14, RPS15A, RPS6KA1, RPUSD2, RRAS2, RRH,
RUFY3, SCARB2, SCN2B, SCN9A, SEMA4A, SIGLEC8, SLC12A3, SLC13A4, SLC14A2, SLC2A1, SLC2A8, SLC35F6, SLC4A8, SLC5A2, SLC6A4, SLC8A2, SLITRK5, SMAD6, SMPD1, SNAP91, SNCB, SNN, SNTB2, SOX2, SPAST,
SPTBN4, SQSTM1, SRR, STARD8, STAU2, STUM, SULT4A1, SUZ12, SYNGR3, TAOK2, TBX5, TCEA2, TGFB1, TMCO1, TMEM127, TMEM80, TMOD3, TMUB2, TNFSF8, TOP1, TP63, TPH1, TPI1, TRIM24, TRIM62,
TRPC2, TRPM3, TRPM6, TSNAX, TUBA1A, TUBA1B, TYW1, UBXN7, UQCR10, UROS, USP47, USP49, VBP1, VPS45, VWA8, WDR26, WDR83OS, WSCD2, YBX2, ZBTB22, ZC2HC1C, ZFHX3, ZNF639, ZNHIT1, ZWINT
